Organism: Homo sapiens
Source: Harmonizome dataset Tahoe Therapeutics Tahoe 100M Perturbation Atlas
Set type: drug perturbation
Association: gene-drug perturbation associations by differential expression of gene following drug perturbation
Measurement: gene expression by RNA-seq

Increased expression (100):
IMMP2L, CAPRIN2, DST, RUNX1, PSD3, ASAP1, MACF1, TRIO, HDAC9, ERRFI1, KCNMA1, INTS6, NPAS2, ZSWIM6, CD44, ZDHHC14, NEK10, SDK1, APP, BCAR3, HOMER1, RAB7A, AHNAK, ZBTB38, RPL31,
CSMD3, HSPA8, EEF2, FNIP1, GBE1, CMIP, EEF1A1, ADARB1, RERE, GAPDH, MCTP1, AEBP2, SLC4A7, GLS2, TSC22D1, RCOR1, DENND1A, ASAP2, SPAG9, OGT, SLC39A10, JMJD1C, ZEB1, KDM4C, TM4SF1,
ARRDC3, MYOF, BICD1, RABGEF1, HIVEP1, RAPH1, MCL1, UBR4, PRELID2, EHBP1, SDCCAG8, LOXL2, PABPC1, DOCK1, PODXL, ABTB2, EGFR, ZMIZ1, ITPR3, ANK2, NAV2, LYST, LRRC49, SPTAN1, ZFAND3,
RPS8, TRIP12, RPL26, PDE10A, RASA2, WDR27, MGAT5, IARS1, MYCBP2, SLCO1B3-SLCO1B7, LPP, CFLAR, SMAD3, SMURF2, CADM2, BIRC3, NBAS, PYGL, RPL4, RPL28, SOD2, TTC17, RPS25, ARHGAP5, RPS24

Decreased expression (100):
MT2A, PTMA, VIM, SEMA3A, KTN1, DLG1, WSB1, HSP90B1, POTEF, RAI1, WARS1, ZMYND8, GPRC5A, MT1E, IL1RAPL1, RASSF8, TOP2A, SLK, ESYT2, NUCKS1, EZR, TPM4, COL5A2, CENPF, SRGN,
SEPTIN7, HNRNPU, KHDRBS1, ANP32B, SMC4, NFAT5, SEMA3C, ANLN, IFIT2, SERPINE1, YBX1, GOLGA4, MKI67, CALD1, HILPDA, MEF2A, HSP90AA1, BAZ1B, KPNB1, IFI6, PDIA3, IFIT3, SERPINA3, DEK, RIGI,
ENO1, B2M, PLIN2, MYADM, TMEM123, TPR, LDHA, EFNA5, ARID4B, NPEPPS, PPIG, UACA, XPO1, FNBP4, NUCB2, RBM39, ANKRD26, RPL35, ZNF148, CEP350, PIK3C2A, AKAP10, EIF2AK2, AKAP9, KLHL24,
ALDH7A1, SCAF11, LGALS3, UBR2, KIF20B, ZNF292, BCKDHB, BRD4, TMSB10, KDM5B, HNRNPD, GLG1, CALR, NFKBIA, GCLM, BDP1, MTF2, FOSL1, FAM162A, IFITM1, LSM14A, HLA-A, EPHA4, ADGRG6, ARL4C

Set: Lonafarnib_MIA PaCa-2
Lonafarnib perturbation in MIA PaCa-2 cell line (Tahoe Therapeutics)
